Organism: Homo sapiens
Source: Harmonizome dataset Carcinogenome Chemical Perturbation Carcinogenicity Signatures
Set type: small molecule perturbation
Association: gene-small molecule perturbation associations by differential expression of gene following small molecule perturbation
Measurement: gene expression by L1000 assay

Increased expression (42):
C2CD2, SPAG4, FKBP14, AGR2, ZNF586, CREB1, ZNF134, SRC, WIF1, ZNF587, ACAA1, VGLL4, POLE2, NCK2, ZNF551, ZNF587B, MAP3K2, ZNF135, ZIM3, FGD6, ZNF606, H2BC21, LAMB1, AURKC, BUB1B,
ZNF304, PTGFR, TH, ZNF544, C1QTNF3, ZNF419, PHOX2B, GUCY1A1, DDR1, ZNF211, CDH11, ZNF329, BNC2, ALDH2, RAB3IL1, MAB21L4, SLC9A1

Decreased expression (24):
- UFM1 (ubiquitin fold modifier 1)
- HMG20B (high mobility group 20B)
- PCCB (propionyl-CoA carboxylase subunit beta)
- NUP85 (nucleoporin 85)
- CAB39 (calcium binding protein 39)
- SCYL3 (SCY1 like pseudokinase 3)
- CRK (CRK proto-oncogene, adaptor protein)
- G3BP1 (G3BP stress granule assembly factor 1)
- MRPS7 (mitochondrial ribosomal protein S7)
- CIAPIN1 (cytokine induced apoptosis inhibitor 1)
- LLGL2 (LLGL scribble cell polarity complex component 2)
- MRPL58 (mitochondrial ribosomal protein L58)
- SGK1 (serum/glucocorticoid regulated kinase 1)
- MT1X (metallothionein 1X)
- ATP5PD (ATP synthase peripheral stalk subunit d)
- NAT9 (N-acetyltransferase 9)
- KLHDC4 (kelch domain containing 4)
- BABAM1 (BRISC and BRCA1 A complex member 1)
- MAFG (MAF bZIP transcription factor G)
- MT1H (metallothionein 1H)
- GADD45B (growth arrest and DNA damage inducible beta)
- BTBD1 (BTB domain containing 1)
- KLC3 (kinesin light chain 3)
- CACNB2 (calcium voltage-gated channel auxiliary subunit beta 2)

Gene list: CRCGN016_MCF10A.WT.HP_24H:F23
2-methylaniline 33.54 um perturbation at 24 h in MCF10A.WT.HP (Carcinogenome)
